Organism: Homo sapiens
Source: Harmonizome dataset LINCS L1000 CMAP Chemical Perturbation Consensus Signatures
Set type: small molecule perturbation
Association: gene-small molecule associations by differential expression of gene following small molecule perturbation
Measurement: gene expression by L1000 assay

Increased expression (219):
EMID1, PCBD1, HOXB7, CXCL14, HPSE2, FBN2, DEFA6, P2RX4, KCNC3, F2RL2, MYL6B, ESPN, FOXP3, ARHGEF10, HAUS7, RPL39L, LPAR1, SACS, PLAT, LAGE3, TRIOBP, PDE3A, SAP30BP, QPRT, RFXANK,
UBL4A, PECR, ECH1, CUEDC2, MMP26, IFNA6, PDLIM1, USP14, C10orf95, UCK2, PAX2, TNFSF10, BANK1, ANGPTL7, P3H3, ALDH1A2, SLC34A2, VIM, MEOX2, SLC35H1, ADCYAP1R1, TNIP2, CYP2W1, DRAM1, MAL,
ANXA2P2, PGRMC1, BCL2L10, PXMP2, RBPJL, BIN1, PMP2, LIMS3, APOBEC3F, SLC28A1, LMX1B, LSM4, STEAP1B, MRPL17, NPY6RP, CD63, WFDC2, HMHB1, SLC52A1, EDEM2, EMX2, LGALS3BP, TBX6, RNLS, EMP3,
MAG, FAM124B, IL15RA, SLC22A5, GEMIN7, NT5C, GNL3L, PGGHG, PTPRCAP, RYR1, DDAH2, CDK18, ENTPD1, DBH, MAPK9, ADRA2C, FAM3A, ARHGAP15, GATC, TMEM140, POLH, EGFR, SCN5A, OGFOD3, SLC17A3,
RET, EYA4, KXD1, DPH5, SLC16A8, SNCG, SUB1, CCDC170, TAPBPL, NRG2, ZSCAN2, OXLD1, LSM7, TRPC2, SLF2, RBPMS, CTBP1, A4GALT, TLX2, PLEKHA4, CHN1, NIPSNAP1, NME4, LTBP4, CAVIN2,
SIGIRR, NME3, NHP2, TSR3, DSPP, STAB1, RPS6KA1, IFIT5, SPRY2, ARL6IP4, PSG1, PSMB10, ATR, LY6E, LAX1, GPR20, INO80D, TMEM120B, HOXB5, SFTPD, CST7, MRPL23, CERS4, TNFRSF10C, SLC75A1,
LIMA1, RCBTB2, ANOS1, BBOX1, PTPN6, PHB1, SFTPB, NT5M, PHAF1, SLC22A7, OPA3, SMUG1, SERPINB4, PCBP4, B4GALT7, NOL12, ECI1, BIRC7, FES, GLP1R, PAOX, NAA10, MADCAM1, SCN10A, SPN,
CHRNA1, EVA1B, PMAIP1, FANCE, FBXW4P1, IL2RA, JAM3, CNTFR, PSTPIP1, NISCH, CRABP2, SPINK5, SERPINB9, GPER1, KCNK15, OR10H1, RGS5, ARFIP2, DGCR6L, FN3K, ABCA3, LETM1, RAPGEF5, TRAF1, CCR8,
CAPN11, HOXA6, TRPV2, RMND1, IL5, GDNF, LMAN1L, FAM107A, REL, OSGIN2, KLHL29, ATF6B, ICAM3, GP2, ACAP1, CD226, ASAP2, DCAKD, ALDH1A3

Decreased expression (165):
TM9SF2, SRF, NAA50, NPTN, H2BC21, REEP5, RPS4X, FAM3C, ITCH, DPF1, RPL7A, USP1, COL11A1, BTF3P11, ARCN1, MAP2K1, RBM4, AGO4, MEPE, PRDM2, ATP6V1A, RPS23, KCNB1, ING2, SH3GL2,
BMP8A, CCNI, ODC1, RNF103, YBX1, DHPS, SLC39A14, RPS18, RAB3GAP1, RPS24, EGR3, CGGBP1, SLC7A5, STEAP1, R3HDM1, CBFA2T2, ACTR2, RMND5A, SMARCA2, PDLIM5, GPM6A, HOMER1, CLSTN1, NOL4, DUSP9,
BRD1, LBH, RRAGA, ANKRD12, GPRASP3, STARD7, HECA, MMADHC, SERPINE2, DCX, ACBD3, NBR1, RUSC2, DCP2, RPL30, TUT7, CAB39, SND1, RPS10, BID, FXR2, PUS3, LRIF1, RPL21, ATOSB,
PAX9, EGR4, UBE2Q1, DPP8, MYO5A, KCNJ4, RCOR1, ACTR3B, CTH, PRUNE1, CDH13, ACTL8, ZNF331, MIOS, CERK, TVP23B, ZNF324, GADD45B, CRMP1, EDDM3B, UBE3A, BTBD8, DHX29, CNOT4, PHF20L1,
EI24, UBE4B, GFPT1, EGR2, ADAM22, MAD2L1BP, ZNF281, HGD, AOC2, UBXN2B, INSM1, CTF1, CMPK1, CELSR3, LEFTY1, RPL31, RUBCNL, DYRK1A, ANKH, DGS2, RAF1, AKAP13, LRRC2, ATXN10, CNNM4,
MFN2, TRPS1, PLPPR2, NR1I2, MEF2D, ZCCHC14, ING1, RPS14, INTS8, CITED2, ANKRD36, LRRC15, ADAM7, FBXO34, RPS13, MAP2K3, TREM1, INTS6, MTREX, PTPN4, LMO7, WDR26, MYD88, BANP, PHF8,
TOP2B, RBPJ, SLC30A3, RPS15, NFATC2IP, PIAS1, ABCC8, SLCO1B3, CD4, CYP2C9, INHBA, SUN1, MAP1LC3B, YTHDC1, HAL

Set: BRD-K01100412
